Organism: Homo sapiens
Source: Enrichr library LINCS L1000 Chem Pert Consensus Sigs
Set type: genes differentially expressed after treatment with a drug or compound
Resource: https://maayanlab.cloud/sigcom-lincs/#/Download

Up-regulated or higher (247):
CCND2, ASRGL1, ITGAV, SPDL1, AQP3, PMEPA1, SRGN, SERPINB5, CASP2, TNS3, AURKA, EMP3, JADE1, PLAUR, ITGB2, TUBA4A, ARHGDIB, KIF20A, EPHA4, LMO3, SATB2, CCL20, HAT1, LAMP5, IL32,
KRT10, SHB, CCNB2, SPAG5, LIMS1, ENC1, CALM3, ICAM2, PLIN2, DMAC2L, CEP55, NUDT21, UBE2S, COL17A1, DEPDC1, NTS, KIF14, PA2G4, SNAPC5, TACC3, NPM3, TRPS1, GALNT10, SMC2, SOX9,
MECOM, S100A2, TEX2, COMP, MT1HL1, CLEC2B, COL4A2, SELENOW, IPO13, IGFBP4, KLK10, SERPINE2, ZYX, ELANE, KRT2, TM9SF3, CIAO3, PLK1, PDPK1, EIF2S3, SMAD1, VDR, PPIH, TXNDC9, ENDOD1,
DKK4, PTBP3, SELPLG, FTH1, GPR171, CDC45, LEF1, ITGA6, CSRP1, CXCL14, CD40, CX3CL1, TMEM204, RRP8, PRSS21, MPHOSPH6, ZDHHC6, HOXB2, AK5, TGFB2, LTB, DOK5, CSF2RB, KCTD5, VPS28,
CLNS1A, VOPP1, CXCL8, HOXC10, CFI, SLC17A7, SOCS2, LAMC2, KCTD12, PCK1, ZWILCH, MMP7, COQ9, CA12, PCCA, YWHAE, ACP6, PAK1, FXYD5, GLIPR1, ZMIZ2, SELL, HNRNPL, ADD3, CD27,
LSM5, CNN2, CYTL1, PSMA7, CIAPIN1, SPRED2, KRT14, CNN3, EIF4G1, NFATC3, CALR, OIP5, PRG2, TSPAN8, NAT1, PIGK, KRT17, DNAJA3, LYPD1, SPC25, BRD4, CPT1A, MT1F, ALG8, PDLIM4,
TREM1, ACSL5, COL2A1, UMOD, PSMB8, SCARB2, FKBP10, TCTN2, STK10, GSTO1, CHI3L1, ASPM, MGP, PDE4D, NPM1, SF3A2, CRK, RAB32, UTP14A, DLX2, RGCC, PIK3IP1, LOXL2, NRGN, CCN2,
CXCL1, GMFG, CBFB, NDC80, PIEZO1, STOML2, CD53, KIF18A, MTCH2, RIDA, CA2, EVI2A, SF1, PRKCQ, CHMP4A, NNMT, MICAL2, PUM3, DLGAP5, PLSCR3, CLC, KCNJ15, FOSL1, KIF15, ERG,
FOCAD, NINJ2, MYH9, BCAM, LMAN1, CLIC5, ANXA1, ACTN1, CDK4, LGALS1, TRIM22, HOXB6, GASK1B, GOLIM4, EIF5A, BGN, RFX5, ELP1, MSRA, ABLIM1, ISLR, KDELR1, IL1R2, RPS27L, RPE,
PTGS2, MMP9, CCNA2, CTSO, PKP4, MT1E, TLR4, CFTR, CDKN3, CDC42EP3, KIF2A, NUTF2, BDH1, POLE2, BUB1, MRPS33, EDEM3, NFAT5, HMMR, XPNPEP1, THY1, ST6GAL1

Down-regulated or lower (245):
ABCB6, ABCF3, ACP1, ACTA1, ACTG2, ACTN2, ADAMTS1, ADAMTS5, ADH1B, AHR, AHSP, AIM2, AKAP12, AKR1B10, AKR1C2, ALAS2, ALDOC, ANPEP, AOX1, APOA2, ARID4B, ARMCX1, ASNS, ATF3, ATP2A2,
ATP8B1, BASP1, BCHE, BCL6, BEX4, BLNK, BLVRB, BZW2, CAST, CCDC81, CCN5, CD9, CDH1, CETN2, CHAC1, CHD1, CHGA, CHGB, CITED2, CKAP4, CLCA4, CLIC4, COG7, COL15A1, COL21A1,
COL4A5, COL6A3, CRNN, CTH, CYP2E1, CYP4B1, CYP51A1, DCN, DDIT4, DDX3Y, DES, DHRS2, DMD, DNAJC12, DNTT, DPYSL2, DUSP2, DUSP5, E2F2, EDEM1, EGFL6, EHD3, EIF1AY, EIF2AK3, ELOVL4,
EML1, ENPP2, EPS8, ERP29, EYA1, FABP5, FBLN1, FBXO11, FHL1, FRY, FSD1, FUT9, GDPD3, GLUL, GNG11, GNPTAB, GRAMD4, GREB1, GSTT1, GULP1, HILPDA, HLA-DQA1, HMGCS1, HPGD, HSPB8,
IDH1, IER5, IGF2BP3, INSIG1, IRF9, ITGA8, JMJD1C, KAT2B, KCNS3, KDM5D, KLF10, KLF11, KLHL41, KRT13, KRT19, KRT23, KRT7, KRT8, LGR4, LSS, LTBP1, MAB21L1, MAGEA12, MAGEA3, MAGEA6,
MAMLD1, MAOA, MAP4K4, MBNL2, MCOLN1, ME1, MEIS2, MFAP4, MGST3, MINDY1, MME, MS4A1, MSH6, MSMB, MSMO1, MTCL1, MXI1, MYH2, NAMPT, NFKBIA, NID2, NLGN4X, NPIPB3, NRCAM, NSDHL,
OAS1, OGN, PAGE4, PAN2, PARD3, PBX1, PBX3, PCOLCE2, PDE4DIP, PDLIM3, PDZRN3, PEG10, PLCB1, PPL, PPM1B, PPP1CC, PPP1R15A, PPP1R3C, PPP2R5E, PSAP, PSCA, PTGER4, PTN, PTP4A2, RAD23B,
RANBP9, RAP2C, RARRES1, RBPMS, REEP1, REG1A, RHOBTB1, RHOQ, RIMS3, RNF10, RPS4Y1, RTN1, RUNDC3B, S100P, SCD, SELENOP, SERPINF1, SETBP1, SH3GLB2, SIAH2, SLC19A2, SLC24A3, SLC6A8, SMPDL3A, SMS,
SNCA, SOCS3, SORBS1, SOX11, SPINT1, SPTSSA, SQLE, SRC, SRPX, STC1, SYT1, TCEA2, TFF1, TFF2, TFPI2, TGFBR3, TGM3, TMEM131L, TMEM158, TMEM255A, TMEM47, TMOD1, TMPRSS11E, TMT1A, TNKS2,
TPPP3, TSC22D2, TSPAN7, TTN, TUBA1A, TUBB2A, UBB, UGDH, UGP2, UPK1A, USP9Y, UST, WASF1, WLS, XYLT1, YPEL5, ZMIZ1, ZNF136, ZNF652, ZNF91

Gene list: Scoulerine
